Organism: Mus musculus
Source: Enrichr library RNAseq Automatic GEO Signatures Mouse
Set type: genes differentially expressed between conditions of a GEO RNA-seq study

Up-regulated or higher (249):
Cotl1, Hbegf, Setbp1, Mn1, Plb1, Ifitm1, Scn4b, Rhox5, Eno2, Prkcb, Gfra1, Dapk1, Tkt, Lgals7, Hoxc10, Epha2, Adgrg1, Fam234b, Plxnc1, Actn2, Pakap, Dnah2, Gprc5c, Lpar3, Vsx2,
Kcnd3, Vdac1, Chrna4, Rapgef3, Jag1, Fam13c, Ncs1, Ankrd63, Spsb1, Itpkb, Sez6, Farp1, Itgb2l, Anxa2, Wnt5a, Etv5, Mtarc1, Acvrl1, Sfrp2, Lyve1, Ccnd1, Esrp1, Rbm24, Notch1, Dtx1,
Ccnd2, Glis3, F2rl1, T, Bcas1, Cdh4, Elfn1, Zfp462, Shisal1, Mapk11, Arhgap45, Lmx1a, Pacsin1, Tgfb1, Mrc1, Edaradd, St14, Mmp9, Egr1, Fer1l6, Slc66a2, 9930012K11Rik, Pamr1, En1, Barhl2,
Tcl1, Drd5, Aldh1b1, Egr3, Nkain1, Large2, Tmc6, Syt6, Esrrb, Rasgrp2, Mpzl2, Vsx1, Lgals1, Kif21a, Dusp4, Sulf2, Ube2ql1, Olfm1, Cd82, Kcnc2, Ank3, Kif19a, Acrbp, Hydin, Gprc5b,
Trarg1, Pcsk6, Spred3, Serpinh1, Pcdh1, Tns2, Txnrd1, Dlx3, Msx2, Zic1, Pygl, Pcdh12, Tubg2, Bcor, Cnn2, Nid1, Ank1, Nin, Nxph4, Lhx5, Crmp1, Samd4, Col6a4, BC067074, Plk3,
Igf2bp2, Thy1, B4gat1, Slc7a8, Nfatc2, Dscaml1, Col6a6, Tmem132e, Nr5a2, Ier3, Adgrl3, Capn2, Hoxc13, Dsp, Tmc8, Rxrg, Fst, Efnb2, Hlx, Etv4, Zfp365, Prickle1, Pdzd2, Igf2, Synj2,
Fev, Grm4, Grik3, Akr1b8, Fmn1, Scd1, Bhlhe40, Prdm16, Nefm, Cntnap1, Myo5b, Mmp14, Snai1, Itpr3, Rad9a, Ptpn3, Zic4, Parm1, Sez6l, Kif13a, Sh3bp4, Dusp6, Ror2, Foxf1, Ret,
Podxl, Adam33, Ephb1, Heg1, Osgin1, Sphk1, Gad1, Ptprn2, Spry1, Plaur, Septin6, Arhgap26, Ptgir, Ephb2, Spsb4, Pdgfra, Ppp2r2c, Abr, Krt24, Scd2, Fam241b, Sall3, Arhgap8, Nuak2, Ldlr,
Mcam, Efs, Bhlhe41, Adgrl2, Gprc5a, Slc48a1, Hs3st3b1, Lhx1, Il17rd, Nim1k, Srxn1, Cyp2u1, Prrx2, Tgfbr3, Bmp7, Zfp831, Nav1, Ptpn13, Lemd1, Cntn2, Sh2b3, Bcl6b, Egr2, Acacb, Trf,
Sirpa, Tmem132c, Trib1, Flt1, Pmaip1, Gsta4, Tshz2, Efcab6, Amot, Kcna1, Gjb2, Cdh3, Dpysl2, Insig1, AI661453, Igsf21, Foxc2, Ptch2, Mest, Spry4, Rrm2, Clcf1, Rasl11a, Gpr142

Down-regulated or lower (250):
Abhd15, AC244694.1, Ackr3, Acta2, Adam22, Adcy10, Adgra2, Adgrv1, Adh4, Agbl3, Ago4, Agpat3, Alcam, Aldh3a2, Ankrd34b, Ankrd39, Anxa3, Apol7b, Aqp6, Arhgef26, Arid4a, Atf6, Atraid, B3galnt1, Bfsp1,
Bik, Blvrb, Bmp2, Bmper, Bod1l, Cadps2, Camk2d, Ccdc50, Ccdc88b, Ccpg1, Cd274, Cd47, Cep112, Cep350, Chrna7, Clcn4, Clstn2, Cnrip1, Cobl, Coro2b, Coxfa4l3, Cpeb2, Cplane2, Cpm, Crebrf,
Crtc3, Ctsf, Cxxc4, Cyp1a1, Cyp1b1, Cyp26a1, Cyp26b1, Cyp26c1, Dclk2, Decr1, Dennd1b, Dgkk, Dio1, Dkk3, Dmd, Dppa2, Dpyd, Eea1, Eif2ak4, Elavl3, Elf1, Epm2a, Epyc, Erap1, Erg,
Esr1, Eya2, Fam135b, Fam13a, Fam171b, Fat4, Fbn1, Fbxo40, Fbxo8, Fgf13, Flrt3, Fras1, Frzb, Ganc, Gbe1, Gdf10, Gfra3, Gjb1, Gm12403, Gm14644, Gm15566, Gm21680, Gm21985, Gm41, Gm4911,
Gm7694, Gm8334, Gm9758, Gpr50, Gprasp2, Grk3, Has1, Herc3, Hexa, Hycc1, Id2, Ildr2, Insr, Irs4, Itga2, Itsn2, Kat6b, Kcnd2, Kctd12, Kera, Kit, Letmd1, Lima1, Lonrf3, Lrba,
Lrp2, Lrrc9, Lrrn1, Mab21l3, Macrod2, Magea10, Magea5, Mageb11, Mal, Map2, Marchf8, Masp2, Matcap2, Mctp1, Med12l, Megf9, Meiosin, Morc4, Mras, Mturn, Myrip, Nacc2, Nalcn, Nanos3, Ncoa1,
Ncoa7, Nedd9, Nfix, Nlgn3, Nos1ap, Nova1, Npr1, Nr3c1, Nrg1, Nrip1, Oasl2, Olfml2b, Ophn1, Pak5, Pam, Pard3b, Parp4, Pclo, Pcmtd2, Pcsk9, Pde4c, Peg3, Pgm2l1, Pigp, Plcl1,
Plekhh2, Plgrkt, Plscr4, Ppp4r4, Pramel13, Prkaa2, Ptprk, Pmp22, Rarb, Rasef, Rbl2, Rcor1, Rec8, Rhox9, Ripk1, Rnf103, Rnls, Rps6ka5, Rragd, Scg5, Scube2, Sel1l, Senp5, Sertad4, Sesn3,
Sh3d19, Shank2, Shpk, Slc12a6, Slc37a2, Slc4a4, Slit2, Smpd1, Snx19, Sobp, Spaca6, Spats2l, Speer4e2, Srek1, St6gal1, Stag3, Stox2, Stra8, Stxbp5l, Sugt1, Synrg, Sytl5, Tbc1d8b, Tcerg1l, Tcp11l2,
Tfcp2l1, Tg, Tgm2, Thbs1, Tmem150a, Tom1l2, Top2b, Ttl, Ube2r2, Ulk2, Usp24, Vamp2, Vxn, Wdr45, Wdr7, Xk, Zfp282, Zfp398, Zfp592, Zfp810, Zmym3, Zmynd11, Zswim5, Zxdb, Zzef1

Gene list: Vitro Undifferentiated Differentiating Spermatogonia GSE150583 1
Study: GSE150583
